CRCGN009_HEPG2_24H:N07
Homo sapiens, Harmonizome dataset Carcinogenome Chemical Perturbation Carcinogenicity Signatures

o-nitrotoluene 40.4 um perturbation at 24 h in HEPG2 (Carcinogenome)

Set type: small molecule perturbation
Association: gene-small molecule perturbation associations by differential expression of gene following small molecule perturbation
Measurement: gene expression by L1000 assay

Increased expression (22):
- UBQLN2 (ubiquilin 2)
- CIAO3 (cytosolic iron-sulfur assembly component 3)
- GPER1 (G protein-coupled estrogen receptor 1)
- HLA-DMA (major histocompatibility complex, class II, DM alpha)
- NR1H2 (nuclear receptor subfamily 1 group H member 2)
- TGFBR2 (transforming growth factor beta receptor 2)
- CBR3 (carbonyl reductase 3)
- LCN2 (lipocalin 2)
- DNAJB2 (DnaJ heat shock protein family (Hsp40) member B2)
- CYCS (cytochrome c, somatic)
- MYLK (myosin light chain kinase)
- RRS1 (regulator of ribosome synthesis 1)
- NUCB2 (nucleobindin 2)
- ADRB2 (adrenoceptor beta 2)
- PIP4K2B (phosphatidylinositol-5-phosphate 4-kinase type 2 beta)
- LSR (lipolysis stimulated lipoprotein receptor)
- PLS1 (plastin 1)
- HOXA10 (homeobox A10)
- ZNF589 (zinc finger protein 589)
- AGL (amylo-alpha-1,6-glucosidase and 4-alpha-glucanotransferase)
- MCUR1 (mitochondrial calcium uniporter regulator 1)
- CDPF1 (cysteine rich DPF motif domain containing 1)

Decreased expression (25):
CCNB2, ZNF586, CDC25B, NGRN, KDM3A, CD320, CDC20, NRIP1, COG7, SLC7A5, ST6GALNAC2, OXA1L, CCNB1, LDHD, IARS2, DNAJA3, VDAC1, ATP6V1D, ALPK1, CD58, REL, ABHD18, DAPP1, IL10RB, TMBIM4
